# Bezafibrate-617 mg/kg in Corn Oil-Rat-Skeletal muscle-3d

Organism: Rattus norvegicus
Source: Enrichr library DrugMatrix
Set type: genes differentially expressed in rat or human cells and tissues after a compound
Resource: https://ntp.niehs.nih.gov/drugmatrix/

Up-regulated or higher (301):
Abcf2, Abra, Abtb1, Acaa2, Acadl, Acadm, Acadvl, Acat1, Acsl1, Acsl4, Acta1, Actr10, Adhfe1, Agl, Auh, Aldh6a1, Anapc11, Ankrd9, Aqp7, Arl2bp, Arl8b, Arrdc2, Asb8, Atg101, Atp1a3,
Atp1b1, Atp5f1a, Atp5mc2, Atp5pb, Atp6v1c1, Bag6, Bckdk, Bhlhe41, Bola1, Bsg, Bzw2, C1qbp, Cacna1s, Card19, Cavin3, Cbr4, Ccn2, Ccng1, Ccz1, Cd36, Cdadc1, Cdo1, Cebpd, Chac1, Chchd3,
Cisd1, Ckm, Clk4, Clybl, Cmbl, Cops2, Cops4, Cops6, Coq10a, Cox7a2l, Cox7b, Cox8b, Cpt1b, Cpt2, Crat, Crot, Cs, Csde1, Csrp3, Ctnnal1, Ctsd, Cul3, Cyp4b1, Dcxr, Decr1,
Depp1, Dgat2, Dhrs7c, Dnaja2, Dock9, Echs1, Eci3, Eif4ebp1, Emc3, Enc1, Erlec1, Esd, Etf1, Etfb, Ethe1, Exosc5, Fabp4, Fbxo6, Fgl2, Fkbp5, Fmc1, Fn3k, Fth1, Gbe1, Gem,
Glul, Gnpat, Golga4, Got2, Gpcpd1, Gpihbp1, Gpx3, Gstp1, Gyg1, Hadh, Hadhb, Hddc3, Herpud1, Hibadh, Hrc, Hspa8, Ifngr1, Igfbp6, Ikzf5, Il15, Ipo13, Ipo7, Isoc2b, Ivd, Kars1,
Kgd4, Kifap3, Klf15, Klf9, Klhdc3, Klhl41, Kpna3, Lias, Lmod2, LOC100910973, LOC494529, LOC685883, Lrg1, Ltap1, Lyplal1, Maf1, Mbp, Mccc1, Mcee, Med25, Mfn2, Mknk1, Mllt3, Mlycd, Mpz,
Mrpl14, Mrpl16, Mrpl28, Mrpl3, Mrpl30, Mrpl41, Mrpl9, Mrps23, Mrps35, Mss51, Mtmr2, Myf6, Myl11, Mylk2, Myoc, Myot, Nap1l1, Nap1l4, Napa, Ndufa5, Ndufb11, Ndufb5, Ndufs6, Ndufs7, Nek7,
Cbfb, Nlgn2, Nol3, Nomo1, Nop53, Npm1, Nr1d2, Nrbp2, Nudt4, Nudt7, Oas1k, Obscn, Oxa1l, Pcbp1, Pck1, Pde4dip, Pdk2, Pdk4, Pdlim3, Pdp1, Per1, Pfkfb1, Pfkm, Pgm1, Phb2,
Phlda3, Pik3ip1, Plaat3, Plbd1, Plekhf1, Pmp22, Pmpca, Pnpla2, Pold4, Ppm1a, Ppm1b, Ppp1cb, Ppp1r3c, Ppp3ca, Prdx1, Prps1, Psma4, Psma5, Psma6, Psmb4, Psmb7, Psmc5, Psmd11, Psmd2, Psme4,
Ptgr2, Ptp4a3, Pxmp2, R3hdm1, Rab12, Rab21, Rere, Rmnd5a, Rnf10, Rnf130, Rpl23, Rpl6, Rps20, Rtn2, Samm50, Sar1b, Scn1b, Scn7a, Scnm1, Sdhb, Secisbp2l, Selenbp1, Sertad1, Sesn1, Slc12a2,
Slc25a20, Slc25a25, Slc2a4, Slc48a1, Slc4a1ap, Smyd2, Sorbs1, Sparcl1, Srsf5, St3gal6, Stmp1, Sult1a1, Sypl1, Tcea3, Tfam, Thbs4, Timp4, Tmem126a, Tmem147, Tmem150a, Tmem38a, Tmem65, Tmem82, Tmod4, Tmt1a,
Tnni2, Tns1, Tob2, Trappc2, Trim63, Tsc22d1, Tsc22d3, Tspan8, Ttc1, Txlnb, Ube2b, Ube2g1, Ube2g2, Ubl3, Uckl1, Ugp2, Uqcrc2, Usp2, Vamp5, Vdac2, Ybx3, Ypel3, Zc3h15-ps3, Zdhhc4, Zfand6,
Zfp36

Down-regulated or lower (298):
Hhatl, Vash2, Col5a3, Marcks, Rpsa, Actn3, Fermt2, Dus1l, Gadd45gip1, Fos, Coa5, Rexo4, Itgb1, Cd74, Ldhal1, Rps3a, Atp5f1c, Ptpn11, Col4a1, Mapk6, Nrep, Six1, Ldhb, S100a4, Calm2,
Cacng1, Tpm2, Tubb5, Wdr83os, S100a16, Eif4a1, Hmgn1, Ahdc1, Ca3, Rab11fip5, Vdac3, Calm3, Eif2s2, Uso1, Tyrobp, Eef1g, Tagln2, Ltbp4, Hspb8, Col5a1, Col4a5, Slc16a3, Mrpl45, Rrad, Sparc,
Polr3d, Rps10, Tsc22d4, Timm17a, Ntmt1, Anxa5, Lgals1, Glod5, Hmga2, Palm2akap2, Fem1b, Kiaa1191, Prelid1, Usp47, Cycs, Tspan3, Ptcd3, Hnrnpm, Rpl39, Col6a3, Atp5po, Txnip, Wls, Smtnl2, Lamp1,
Myadm, Ehd2, Rtl8a, Mybpc1, Alpk3, Zfp36l1, Rhoc, Kmt5c, Col6a1, Lmcd1, Tnfrsf12a, Emc10, Tardbp, Atp5mc3, Phkg1, Pecr, Col14a1, Adsl, Casq1, Dlat, Popdc2, Hspb6, G0s2, LOC685548, Ldlr,
Apln, Bzw1, Vim, Flna, Retsat, Tmod1, Nme2, Ccdc80, Fbxw11, Ube2f, Slc25a3, Itm2c, Tmem109, Slc25a4, Vegfa, Stbd1, P4hb, Dynll1, Sub1, Eef2, Tceal9, Sgcb, Mybph, Smarcd3, Rps17,
Guk1, Hacd1, Tnfsf12, Nnat, Pgk1, Spcs3, Ndufa10l1, Pnp, Canx, Sh3bgr, Mfap5, Rnpep, Chordc1, Copz1, Ap1s2, Myh9, Ssr2, Rpl29, Dffa, Hmgn3, Psmb3, Bmal1, Pfdn1, Gnb1, Rps15,
RT1-Da, Pabir1, Anxa1, Cxxc5, Mpc1, Ywhah, Tpm1, Tmem11, Rpl10, Stmn1, Mfge8, Fcna, Wdr1, Tagln, Kdelr2, Araf, Irf2bpl, Pdlim1, Cdh13, Itgb1bp2, Nid2, Trim35, Mrps5, Dennd5a, Pnrc1,
Hspa5, Tmed9, Fhl1, Prc1, Casq2, Rps6, Abcb6, Abi3bp, Dyrk2, Popdc1, Acta2, Ywhag, Plac8, Arid2, Ndufb8, Glycam1, Cav3, Mrfap1, Stat3, Mrpl18, Xirp1, Kmt5a, Rbm8a, Bin1, Nexn,
Smap2, Cav1, Dcn, Tspan12, Dab2ip, Slco4a1, Ppp3r1, Cacna2d1, Tmed10, Pgam1, Tuba1b, Phospho1, Hopx, Tln1, Kcna2, Atp5mc1, Cdkn1c, Actn2, Plpp3, Eef1b2, Mybpc2, Rnf2, Cavin1, Trak1, Uba2,
Snrnp27, LOC690109, Bckdhb, Usp5, Tigar, Zmat2, Arl6ip5, Igfbp5, Plk2, Dstn, Tubb4b, Tpm4, Postn, Snw1, Cox6a2, Ldb3, Hnrnpk, Mustn1, Akt1, Rpl10a, Smim7, Stac3, Tppp3, Cryab, Tmem14c,
Uqcc2, Ankrd10, Hspe1, Tfrc, Eln, Nedd4, Rreb1, Tpt1, Lyz2, Rpl32, Nfib, Npc2, Tmed7, Cox14, Pcolce, Tjap1, Sert1, Cfl1, Uqcrh, Ola1, Trim72, Itpa, Rnf7, Prr13, Rps19,
Ostf1, Bnip2, Myl3, Cxcl12, Ppa1, Prph, Inhbe, Col1a1, Gamt, RGD1563521, Pts, Sox18, LOC100125365, C13h1orf115, Sdhd, Rab11a, Ldha, Septin2, Klc1, Egln1, Arf4, Dot1l, Mbd3
